Gene list: NFE2L1
Species: Homo sapiens
Database: Harmonizome dataset LINCS L1000 CMAP CRISPR Knockout Consensus Signatures
Description: nuclear factor, erythroid 2-like 1. This gene encodes a protein that is involved in globin gene expression in erythrocytes. Confusion has occurred in bibliographic databases due to the shared symbol of NRF1 for this gene, NFE2L1, and for "nuclear respiratory factor 1" which has an official symbol of NRF1. [provided by RefSeq, Jul 2008] (NCBI Entrez Gene Database, 4779)
Link: https://ncbi.nlm.nih.gov/gene/4779
Set type: gene perturbation
Association: gene-gene associations by differential expression of gene A following perturbation of gene B
Measurement: gene expression by L1000 assay

Increased expression (250):
SSBP2 IFI27 IFIT1 CXCL8 ISG15 IFI44L SGK1 MX1 S100P IFI16 ISG20 MT1E MVP IFIT3 ATF3 PPP1R3C LY96 S100A9 TPM4 TNFSF10 ABLIM1 BBOX1 MAFF MT1HL1 CRABP2
SP100 MT1F MT2A SPRR3 CSTA NT5E CD59 MT1G DOK5 MT1H TSPAN1 TCL1A PITX3 CLCA4 POLDIP2 IFI44 PSCA MT1X MX2 LGALS4 TM4SF1 TRIM22 SLC2A10 SMAGP HERPUD1
SPINK1 ACOX2 F3 GABRP SLC4A4 FHL1 GPNMB DEFB1 HLA-B ECM1 CHEK2 LCN2 MAP1LC3B HNMT CA2 ME2 GLIPR1 GATM IFI6 MME FABP5 CRYAB ANXA2P2 SERPINB1 DDX60
LYZ SP140L HERC6 SP110 AKR1B10 LOX RSAD2 CXCL12 PDZK1IP1 STX7 FOLR1 LXN MXI1 AP1S1 MYO1C KRT23 GPRC5A LMO2 HERC5 CXCL14 DRAM1 ADM STAT1 KRT19 SPINK2
BEX4 ABCA8 DUSP1 PHYH WIPI1 CRISP3 YIPF5 TPD52L1 MAP7 UBE2L6 COG7 TMEM47 TAC1 GNG11 GSN H2AC6 FXYD3 FGF1 ADAMTS1 BLNK MAL SST XAF1 TNFAIP3 OPTN
CTSS SLC17A5 TCN1 TEX10 ALDOB TAGLN2 CEACAM5 HSBP1 DHRS3 ANXA1 AOX1 RGS4 RBMS1 GDF15 DKK1 EMX2 LPXN LGALS3 HLA-F BAMBI DUOX2 IL6ST PLSCR4 S100A7 PAM
DNAJB9 CTSE DAB2 S100A8 GPR137B TIMM22 FNDC3B TFPI KDELR3 OAS2 PPP1R15A S100A10 IFITM3 CLDN10 NEK7 NRIP3 CDKN1A AHNAK2 ADA ZDHHC6 CASP4 IRF7 CFH EFEMP1 F2RL1
NFASC SPINK5 CREB3L1 RGS1 FPGS RSL1D1 CLTB SCGB2A1 MCL1 B2M CAPG IFI35 PDP1 SH3BGR RND3 DAXX DDX11 GBP2 CD164 AUTS2 REEP5 GNAS KRT20 ZMAT3 RGS10
CAST CEMIP PHF11 HLA-C GPX1 CEACAM7 OAS1 CREM EPS8L1 PI3 RPP40 DNMT3A NEBL CDCA4 STMN2 CEACAM6 TMEM243 LY6D GCNT3 CLIC5 CALR TRAM1 YPEL5 EDN3 HSD17B2
ACVR2A SLPI PMAIP1 TPM2 SLC12A2 ATP6V1G1 ARMCX2 SAT1 ELL2 AKAP12 ANGPT1 SRGN CNTN1 ITGB6 ARL6IP5 CORO1C PADI2 SLC35A3 GPC4 CTSG SAMD9 NDUFB3 IKBKE TLR4 USP18

Decreased expression (249):
WDR7, DEGS1, LEF1, JPT2, BGN, RPS4Y1, ELOVL5, TNS3, GUSB, RAPSN, AEBP1, TMSB15A, TGFB3, RRAGA, COL9A2, FASN, TPSAB1, TYMS, COL18A1, MDC1, ADCY1, IL27RA, CRISPLD2, NID2, IGF1,
CDC7, RXRA, FBLN1, PDGFC, NSD2, JAG1, NUCKS1, VEGFA, ADGRF5, CD93, CHKB, THAP12, SIDT2, SRRM2, CDH1, EIF1AY, RNF144A, TSPAN7, SLIT2, KIF18B, VWF, PRKDC, SKIC2, UBR4, DYNLL1,
CROCCP2, FADS1, NBPF10, TNFSF13B, CCL19, HS2ST1, KDM5D, TIMP3, NELL2, RERE, ASPN, APOD, COL6A2, KLK2, TUBB2B, HNRNPD, APOLD1, SETBP1, KRT14, ZNF532, AGR2, SYNGR3, PTN, LMNB2, LRRC15,
TARDBP, FEN1, PLXNA1, TARP, ADARB1, CYP26B1, RDH11, PRRC2A, CNTNAP2, KLK3, EML3, IGFBP5, NDC80, FUS, DDAH1, PLCB3, ARID1A, ANKRD17, ZNF217, ACACA, HELLS, NUP50, CD320, ACADVL, MPHOSPH9,
COL16A1, HSPG2, MFHAS1, CAV1, IGFBP1, CCNF, MYH10, PAN2, TLE1, HDAC4, SLC39A6, CYTL1, ZBTB18, SLC7A8, SNRNP70, OLFML2B, SLC37A4, CUX2, ZNF266, HERC2, NEFH, SORD, CXCL13, SPEN, OPN3,
KDR, NCAPD3, TTI1, ZZEF1, PTBP1, ZC3H4, FOXM1, TSPAN4, TGOLN2, DGS2, DNMT1, TM9SF3, THBS4, NVL, CLEC11A, NUAK1, LBR, MAPK8IP3, INSIG1, RACGAP1, IGHMBP2, TADA2A, SNAI2, FAM169A, TAGLN,
IPO9, NID1, SOCS1, RTN1, PAXIP1, GNMT, AOC3, SLC20A1, ZBED1, NUSAP1, BAHCC1, SRGAP3, SIRT3, CDC42EP3, ENPP1, SCD, ABCC3, NOTCH2, TRRAP, RPS6KC1, BRD3, HECTD4, TBL1X, PRKCZ, UBE2C,
NPC1, TLE2, LAMA5, FUBP1, ACAD8, CS, NOTCH3, RBM47, ALOX15B, ACSL3, MAZ, TMEM106C, ABCB6, BASP1, ZBTB16, PLD3, FXYD6, PIKFYVE, SPARCL1, KIF14, PAPOLG, SLC26A2, COMP, IDH1, DPY19L1,
LGSN, ATP9B, SNX1, PAEP, MICALL2, C2CD5, MATN2, SUV39H1, POLR2A, IRS1, NAP1L2, KCNN2, SMG7, CHN2, SCUBE2, CCNI, PHKA2, RRBP1, NAV2, CDC25B, ELN, CDK5RAP3, SKP2, SQLE, DGKZ,
RMND5A, MICAL2, HSD11B1, KCND3, SLC36A1, CBX5, CPSF1, FKBP9, CREB1, KANK2, GGCT, CTSV, HNRNPM, CSGALNACT1, HNRNPA2B1, PRPF8, ANO1, PFAS, FBXW2, MYO1D, AP2A2, NCOR2, MMP13, COCH
